Phenylbutazone-368 mg/kg in CMC-Rat-Kidney-3d
Rattus norvegicus, Enrichr library DrugMatrix

Set type: genes differentially expressed in rat or human cells and tissues after a compound
Resource: https://ntp.niehs.nih.gov/drugmatrix/

Up-regulated or higher (294):
Cyb5a, Slc22a12, Slc27a2, Pck1, Kdelr1, Acp5, C5h1orf210, G0s2, Slc22a1, Ahcy, Rgs2, Rpl39, Igfbp3, Thada, Ces1c, Atp6v1c2, Usp2, Ezr, Ccdc12, Hspa5, Dab2ip, Pyroxd2, Fem1b, LOC100125365, Pdzk1ip1,
Ftcd, Zfp36l2, Rps5, Tns1, Atp5mc1, Tmem176a, Lrpprc, Zfyve21, RGD1561181, Psma6, Snrpel1, Hspa8, Map3k12, Asic3, Ctss, Slc37a4, Slco1a8, Rpl10a, Herpud1, Vamp4, Prss8, Tarbp2, Rab11a, Rpl6, Dusp5,
Fth1, Rps10, Dlc1, Calm3, Rpl35a, Mtor, Tceal9, Kifc1, Klk1b3, Etnk1, Itm2c, Slc7a7, Gsta2, RT1-Da, Apoe, Tle5, Grpel1, Ccn2, Serpini2, Ifrd1, Glul, Atf3, Cog2, Rraga, Acaa1b,
Rnf19a, Cmpk1, Jun, F3, Nit2, Amacr, Sik1, Rps3a, Klc4, Nr1h4, Fmo1, Fbxw11, Abcc4, Psme1, Atp5po, Gadd45a, Cd74, Hp, Ube2b, Eif2s1, Cmbl, Ptgds, Zfp36, Baz1b, Psmb4,
Vkorc1, Rpl10, Nfe2l2, Sephs1, Erlin1, Hprt1, Polr2g, Nherf1, Ldhb, Cops4, Fos, Cbr4, Id1, Eif3h, Sccpdh, Srsf5, Bdh2, Nek7, Tst, Ppp3r1, Eci3, Fbp1, Rbp1, Coa5, Txnip,
Cdo1, Slc3a2, Zfp36l1, Vps51, Fmc1, Sptbn1, Nat8f3, Folr1, Npm1, Abcb6, Selenop, Ghdc, Khk, Pold4, Btg2, Fn3k, Ctsl, Sft2d1, Marchf6, Rnf5, Rnf10, Zfp354a, Stradb, Irf1, Sdcbp,
C1qb, Ppp1cc, Klf6, Aldh6a1, Tln2, Tmem50a, Ndel1, Pbld1, Ripk4, Gdi2, Atp5pb, Trappc6a, Dennd5a, Pnrc1, Anxa1, Ciao2a, Rps7-ps20, Mat2b, Idh3g, Eif5, Prdx1, Spp1, Hipk1, Wbp2, Junb,
Cubn, Nedd8, Pccb, C1qa, Nnt, Fbxw5, Cert1, Acox1, Wdr11, Hmgb1, Adh1c, Cp, Lgals3, Mrps5, Baat, Acaa2, Slc25a33, Shmt2, Fhl1, Rin2, Adi1, Tmem51, Ptcd3, Adamts1, Rpl12,
Thnsl2, Rps6, Ldha, Rpl32, Cdh1, Kat2b, Haao, Ammecr1l, Aif1, Tbce, RGD1564906, Tmem252, Abhd8, Bex3, Ppp1ca, Per1, Pgrmc1, Plac8, Ppp1cb, Myh9, Cth, Prdx2, Vps29, LOC120101643, Alad,
Ythdf3, Abi1, Vmp1, Nme3, Itpa, Pnrc2, Lrp2, Gstm1, Gsta3, Atp5mc2, LOC302085, Gamt, Slc6a18, Fbxl5, Slc6a8, Glyatl2, Tmlhe, Adhfe1, Depp1, Ctsh, Rarres2, Cryab, Cpq, Tpt1, Anpep, Diaph1,
Sft2d2, Atp1b1, Rack1, S100a9, Tprg1l, Gem, Slc44a4, Ier2, Ldhal1, Timm23, Id3, Rps19, Glmp, Sult1c2a, Cpeb4, Cd302, Cebpd, S100a4, Nop53, Prodh1, Lyz2, Slc7a9, Popdc2, Lias, Dpyd,
Egr2, Srsf11, Oxa1l, Cyp2e1, Crem, Uso1, Cldn3, Mmp11, Rps11, Nudt16l1, Fgf9, Use1, Mtarc2, Cxcl10, Vegfa, Slc25a25, Slc25a4, Dcn

Down-regulated or lower (306):
Pcbp1, Nrep, Adipor2, Pabir1, Cisd3, Osgin1, Crym, Mpc1, Dhrs11, Prph, Ubl3, Cltrn, Guk1, Gstp1, Mmp2, Sostdc1, Ugdh, Chst10, Fbxo9, Atp6v0e2, Cnpy3, Arl2bp, Agtrap, Plpp3, Apcs,
Mrpl27, Rab11b, Pgap6, Mpnd, Echs1, Defb1, Mbd3, Uqcrh, Eln, Nme2, Rbis, Nptxr, Vps25, Galnt2, Pah, St3gal6, Slc25a30, Nomo1, Cxcl12, Spp2, Zfand6, Copz1, Rere, Stat3, Fbln5,
Timm10, Grhpr, Mrpl41, Degs1, Sorbs1, Slc17a5, Hnrnpk, Cox5a, Vdac2, Atp6v1a, Commd8, Prelid1, Snw1, Timm8a1, Dst, Cib1, Snrpb, Scnm1, Cavin3, Ncbp1, Atp5f1a, Lactb2, Tnc, Tspan3, Psat1,
Chmp5, Taldo1, Chchd3, Acadl, Stmn1, Ppa1, Cycs, Bckdk, Gpx3, Bmal1, Eef2, Ncln, Inmt, Elovl1, Ndufa3, Egf, Rbbp6, Hmga2, Msrb1, Acsm2, Eif3a, Ndufa5, Hadhb, Sypl1, Nit1,
Ak4, Sumo3, Sparc, Pmpca, Mdh2, Slc6a12, Glod5, Atp6ap2, Gc, Cxxc5, Laptm4b, Pmm2, Mgat3, Atp5mc3, Capn15, Cdc50a, Dpp4, Palm2akap2, Hmgn1, Rab5if, Tpm4, Cryz, Crat, Septin4, Pgcka1,
Kmt2b, Hsbp1, Sert1, Hbs1l, Lamtor4, Akr1a1, Ndrg1, Aadat, Tsc22d4, Wdfy1, Psmd2, Gbe1, Cox19, Igfbp5, Sdhb, Lage3, Gclc, Acy1, Anp32a, Ddit4l, Rbbp7, Micos10, Dapk1, Mrps24, Lrpap1,
Grem1, Plbd2, Fuom, Ndufb8, Maf, Banf1, Gstt3, Nlgn2, Prr13, Ddx6, Kank1, Slc7a12, Espn, Smagp, Slc22a2, Rhoa, Tagln, Ggh, Ola1, Pnp, Pacc1, Camk2n1, Cpt1a, Pkig, Enpep,
Immt, Tbca, Pcolce, LOC690109, Klc1, Prodh2, Rps8, Id2, Dlat, Ltbp4, Ints14, Mrps16, Ran, Upb1, Dync1li2, Wls, Ndufv2, Uba2, Tmem183a, Slc3a1, Smad5, Hcfc1r1, Abhd14b, Gabarap, Pklr,
Mrfap1, Cbs, C1qbp, H1f0, Eef1b2, Slc19a1, Tgm2, Acsl4, Ppp2cb, Rbpms2, Hmgn3, Dcxr, Anapc5, Ankmy2, Epcam, Anxa5, Clpx, Swi5, Psma4, Aspa, Echdc1, Esd, Amfr, Dio1, Mrps25,
Dao, Tpcn1, Fxyd2, Park7, Mpp1, S100a1, Tmem204, Atp6v1c1, Akr7a3, Umod, Kiaa1191, Sfrp2, Cdkn1c, Calb1, Wsb2, Txn1, Cops2, Papss1, Cisd1, Hrg, Stard7, Oplah, Gucy1b2, Pecr, Ugp2,
Gclm, Gal, Col6a3, Samm50, Ccng1, Scn4a, Ccz1, Ptpn11, Ankrd13c, Rnf130, PTHR1, Sc5d, Inhbe, Pdlim5, Pxmp4, Ndufb10, Bri3, Btf3, Ppp1r1a, Thap4, Faap24, Rps20, Efr3a, Tpm2, Atp5f1d,
Cotl1, Atp6v0b, Vdac3, Nr2f2, Tacr1, Smpd1, Spon1, Pttg1ip, Plau, Acadvl, Sdhd, Timm21, Ndufb11, Cpne3, Adora3, Ndufs7, Gnb1, Gatm, Mrpl16, Psmd4, Calml4, Slc16a1, Slc4a4, Ndufb7, Manbal,
Ibsp, Ndufb5, Pdia3, Cfl1, Mgst1, Dstn
